Organism: Homo sapiens
Source: Enrichr library Proteomics Drug Atlas 2023
Set type: proteins whose abundance changes after treatment with a compound
Resource: https://www.nature.com/articles/s41587-022-01539-0

Up-regulated or higher (141):
- ABHD2 (abhydrolase domain containing 2, acylglycerol lipase)
- ACSS2 (acyl-CoA synthetase short chain family member 2)
- ACVR2A (activin A receptor type 2A)
- ADAMTS7 (ADAM metallopeptidase with thrombospondin type 1 motif 7)
- ADPRHL1 (ADP-ribosylhydrolase like 1)
- AGRN (agrin)
- AKNA (AT-hook transcription factor)
- ALAS1 (5'-aminolevulinate synthase 1)
- ANKH (ANKH inorganic pyrophosphate transport regulator)
- ANO1 (anoctamin 1)
- APOB (apolipoprotein B)
- APOBEC3G (apolipoprotein B mRNA editing enzyme catalytic subunit 3G)
- ATOX1 (antioxidant 1 copper chaperone)
- ATP8B1 (ATPase phospholipid transporting 8B1)
- CALB2 (calbindin 2)
- CALCOCO2 (calcium binding and coiled-coil domain 2)
- CCDC91 (coiled-coil domain containing 91)
- CD63 (CD63 molecule)
- CENPH (centromere protein H)
- CLASP1 (cytoplasmic linker associated protein 1)
- CLCN5 (Cl-/H+ antiporter 5)
- CLIC4 (CLIC family member 4)
- DHCR7 (7-dehydrocholesterol reductase)
- DHRS2 (dehydrogenase/reductase 2)
- DUSP4 (dual specificity phosphatase 4)
- ELF4 (E74 like ETS transcription factor 4)
- ENKD1 (enkurin domain containing 1)
- ERG28 (ergosterol biosynthesis 28 homolog)
- F2RL1 (F2R like trypsin receptor 1)
- FLYWCH1 (FLYWCH-type zinc finger 1)
- FOSB (FosB proto-oncogene, AP-1 transcription factor subunit)
- FOSL1 (FOS like 1, AP-1 transcription factor subunit)
- FRRS1 (ferric chelate reductase 1)
- FURIN (furin, paired basic amino acid cleaving enzyme)
- GJB3 (gap junction protein beta 3)
- GPRC5A (G protein-coupled receptor class C group 5 member A)
- GPT2 (glutamic--pyruvic transaminase 2)
- GTPBP2 (GTP binding protein 2)
- H1-0 (H1.0 linker histone)
- H1-5 (H1.5 linker histone, cluster member)
- HAS3 (hyaluronan synthase 3)
- HBB (hemoglobin subunit beta)
- HERPUD1 (homocysteine inducible ER protein with ubiquitin like domain 1)
- HEXIM2 (HEXIM P-TEFb complex subunit 2)
- HGFAC (HGF activator)
- HMGCR (3-hydroxy-3-methylglutaryl-CoA reductase)
- HMGCS1 (3-hydroxy-3-methylglutaryl-CoA synthase 1)
- IBTK (inhibitor of Bruton tyrosine kinase)
- IDI1 (isopentenyl-diphosphate delta isomerase 1)
- IFITM3 (interferon induced transmembrane protein 3)
- IFRD1 (interferon related developmental regulator 1)
- IGSF8 (immunoglobulin superfamily member 8)
- IL13RA1 (interleukin 13 receptor subunit alpha 1)
- ITGA6 (integrin subunit alpha 6)
- ITGB1 (integrin subunit beta 1)
- ITGB4 (integrin subunit beta 4)
- ITM2C (integral membrane protein 2C)
- JARID2 (jumonji and AT-rich interaction domain containing 2)
- JUN (Jun proto-oncogene, AP-1 transcription factor subunit)
- KAZN (kazrin, periplakin interacting protein)
- KCNN4 (potassium calcium-activated channel subfamily N member 4)
- KIAA1191 (KIAA1191)
- KLC1 (kinesin light chain 1)
- KLF4 (KLF transcription factor 4)
- KLHL2 (kelch like family member 2)
- LAMA3 (laminin subunit alpha 3)
- LAMA5 (laminin subunit alpha 5)
- LAMC2 (laminin subunit gamma 2)
- LDLR (low density lipoprotein receptor)
- LOXL2 (lysyl oxidase like 2)
- LPIN1 (lipin 1)
- LRP11 (LDL receptor related protein 11)
- LTBP3 (latent transforming growth factor beta binding protein 3)
- MAP1LC3B2 (microtubule associated protein 1 light chain 3 beta 2)
- MKNK2 (MAPK interacting serine/threonine kinase 2)
- MSMO1 (methylsterol monooxygenase 1)
- MT1X (metallothionein 1X)
- MT2A (metallothionein 2A)
- MTMR8 (myotubularin related protein 8)
- MTR (5-methyltetrahydrofolate-homocysteine methyltransferase)
- NCOA4 (nuclear receptor coactivator 4)
- NDFIP1 (Nedd4 family interacting protein 1)
- NIBAN1 (niban apoptosis regulator 1)
- NOS1AP (nitric oxide synthase 1 adaptor protein)
- NR1D1 (nuclear receptor subfamily 1 group D member 1)
- NRP1 (neuropilin 1)
- NT5E (5'-nucleotidase ecto)
- OTX1 (orthodenticle homeobox 1)
- PAH (phenylalanine hydroxylase)
- PAQR4 (progestin and adipoQ receptor family member 4)
- PCK2 (phosphoenolpyruvate carboxykinase 2, mitochondrial)
- PCSK9 (proprotein convertase subtilisin/kexin type 9)
- PDE2A (phosphodiesterase 2A)
- PITPNC1 (phosphatidylinositol transfer protein cytoplasmic 1)
- PLAU (plasminogen activator, urokinase)
- PLAUR (plasminogen activator, urokinase receptor)
- PLPP2 (phospholipid phosphatase 2)
- PLPP3 (phospholipid phosphatase 3)
- POMT1 (protein O-mannosyltransferase 1)
- PPP1R15B (protein phosphatase 1 regulatory subunit 15B)
- PRNP (prion protein (Kanno blood group))
- PSAT1 (phosphoserine aminotransferase 1)
- PSPH (phosphoserine phosphatase)
- PTPDC1 (protein tyrosine phosphatase domain containing 1)
- PXN (paxillin)
- PYGB (glycogen phosphorylase B)
- RTN4R (reticulon 4 receptor)
- SCD (stearoyl-CoA desaturase)
- SCLT1 (sodium channel and clathrin linker 1)
- SEMA7A (semaphorin 7A (JohnMiltonHagen blood group))
- SERPINE1 (serpin family E member 1)
- SGMS2 (sphingomyelin synthase 2)
- SH3KBP1 (SH3 domain containing kinase binding protein 1)
- SIPA1L3 (signal induced proliferation associated 1 like 3)
- SLC1A4 (solute carrier family 1 member 4)
- SLC38A2 (solute carrier family 38 member 2)
- SLC7A11 (solute carrier family 7 member 11)
- SLFN5 (schlafen family member 5)
- SLX4 (SLX4 structure-specific endonuclease subunit)
- SMO (smoothened, frizzled class receptor)
- SMURF1 (SMAD specific E3 ubiquitin protein ligase 1)
- SMURF2 (SMAD specific E3 ubiquitin protein ligase 2)
- SQLE (squalene epoxidase)
- STC2 (stanniocalcin 2)
- SYNE3 (spectrin repeat containing nuclear envelope family member 3)
- TBC1D32 (TBC1 domain family member 32)
- TMEM222 (transmembrane protein 222)
- TMEM231 (transmembrane protein 231)
- TNFRSF12A (TNF receptor superfamily member 12A)
- TNFRSF6B (TNF receptor superfamily member 6b)
- TNS4 (tensin 4)
- TRIM2 (tripartite motif containing 2)
- TSPAN14 (tetraspanin 14)
- TSPAN3 (tetraspanin 3)
- ULBP1 (UL16 binding protein 1)
- UPP1 (uridine phosphorylase 1)
- WTIP (WT1 interacting protein)
- ZDHHC9 (zDHHC palmitoyltransferase 9)
- ZFHX3 (zinc finger homeobox 3)
- ZMYM6 (zinc finger MYM-type containing 6)
- ZNF518A (zinc finger protein 518A)

Down-regulated or lower (146):
ACTN4, ADGRL1, ADGRV1, ADPRH, AGFG2, AK6, AKT1S1, ALG13, AMACR, ANKRD39, APLP1, ASAH1, ATE1, ATP6V0A1, ATP6V0D1, AXIN2, AZGP1, B2M, BAIAP2, BCLAF3, BET1L, BID, BLOC1S5, BOLA1, CCDC57,
CCNDBP1, CD320, CDK4, CDKN1A, CELSR2, CGNL1, CHCHD4, CLN5, CLTB, COA5, COMMD5, COMMD6, COPS4, CRTC3, CYBRD1, DIRAS1, DNAH14, DOCK4, DUSP22, ENO1, FAM177A1, GABPB1, GALNT5, GLMP, GPN2,
GPR161, HAUS7, HERC3, HLA-E, HOMEZ, HSD11B2, HSPA1A, HSPA6, HYPK, ICOSLG, IER5L, IMMP2L, IP6K2, IREB2, ITFG2, ITGAM, JMJD4, KCNK1, KDF1, KDM5B, KITLG, LDHD, LGMN, LRRC45, LRRC58,
MADD, MANEAL, MBP, MBTD1, MED10, MED31, MIDN, MIEN1, MIPOL1, MKRN1, MRPS18C, MTPN, MYO15A, NAAA, NR1D2, ODC1, OGFRL1, OSCP1, PABPC1, PEX19, PHYH, PIMREG, PIP, PLK2, PPP1R3D,
PPT1, PROCR, PWWP2B, RASSF2, RIDA, RND3, RWDD1, RWDD3, S100A2, SDC1, SIRT2, SLC39A6, SLC5A3, SNAP47, SP110, SPHK2, SRC, SYAP1, SYTL2, TAX1BP3, TCP11L1, TCTN3, TFAP2E, TMEM177, TMEM64,
TP53, TRAF3IP2, TTYH3, UBE2B, UBE2G2, UBE2Q2, UBE2S, UHMK1, VMA22, WNT10B, YDJC, ZCCHC10, ZDHHC21, ZFP62, ZNF320, ZNF337, ZNF518B, ZNF544, ZNF623, ZNF76, ZNRF1

Gene list: Gefitinib
